Organism: Homo sapiens
Source: Enrichr library LINCS L1000 Chem Pert Consensus Sigs
Set type: genes differentially expressed after treatment with a drug or compound
Resource: https://maayanlab.cloud/sigcom-lincs/#/Download

Up-regulated or higher (248):
ZFHX4, CDCA8, ADGRG2, RGS1, ADD3, ORC1, BIRC5, MYBL1, MCM10, NCAPG, CDCA4, ATP1A2, PRR11, CHN1, RBBP4, CD93, GTSE1, DUSP1, PEG10, C7, PTCH1, HMGN1, ZWINT, TAF9B, CDKN1B,
DKK1, ASPM, TSC22D3, SPC25, NEK2, SCUBE2, TM4SF4, TRAM2, ID2, CA2, ZNF721, BEX1, SYNM, TRMT5, POLE2, ANXA1, JPT1, RUNX1T1, HNRNPD, NUSAP1, CCNA2, TRIP13, GABRP, WWC1, GNAQ,
KRT7, TFDP1, KIF15, GABRE, NFIB, A2M, CYP4B1, UBE2C, SOBP, HSP90AA1, INHBB, CSRP2, MYBPC1, TUBB3, U2SURP, ACTG2, ID1, DEPDC1, FABP5, ADGRG6, OXTR, MACF1, HSPA4, SEC14L1, SERPINB5,
ZNF423, KRT18, APOLD1, POLA1, IARS2, TYMS, TCN1, NASP, LPL, EMCN, SLC5A6, MPDZ, PSIP1, UGT2B28, MUC5AC, TFRC, SRSF3, HSPD1, MCAM, AKAP12, KIF4A, IFRD2, JADE1, TLE1, NDC80,
TPX2, C3, MARCKS, MTUS1, MATN2, CENPF, IDH2, PRC1, PUF60, CDCA3, DDX46, HMGB1, TUBB, MATR3, ARL6IP1, CXCL14, PCNA, ASF1B, KIF23, CDKN3, BUB1, KLF6, C2CD5, TLR4, PSMC3,
GPRC5B, RRM2, SFPQ, NID1, DEFB1, AHNAK2, RRM1, AURKB, IRS2, SORBS1, CENPE, HEY1, WEE1, COL8A1, LOXL2, HNRNPU, VRK1, ATAD2, DAXX, KIF11, PLAAT3, LASP1, PLK1, TOP2A, MTHFD1,
NUTF2, DMD, ITSN1, PDK4, RELN, DEPP1, HHEX, NUP93, IGF1, HMMR, FTO, CD40, KLF9, KPNA2, ADH1C, TMT1A, PALMD, ASAP1, PBK, CPE, PLEK, EIF2S3, EFEMP1, MKI67, TUBB4B,
CALD1, ARNT2, SPINK1, TNS3, ERCC6L, SMAD6, RREB1, PDZD2, CRK, HNRNPM, HSPA5, FKBP5, LMO2, PSCA, SLPI, DDX21, RHOB, EEF1A2, PCLAF, KIF20A, EDN1, NOLC1, XPO1, MCM2, CPS1,
EIF5A, TFAP2C, CCT2, ANXA3, KIF18A, MEIS2, GADD45B, PDGFD, SPARC, FCGBP, SLC16A1, POU2AF1, TGFBR2, RGS5, FILIP1L, NUP85, CFH, PIK3C2B, HNRNPA2B1, KANK1, NR2F2, LAMA2, TUBB6, LMNB1, PRIM1,
SEMA3F, CILP, FABP4, ZC3H13, NLRP2, MYOF, CDKN2C, STOM, SHCBP1, PLEKHM1, PLCG2, KIF18B, TMPO, ADIRF, FANCG, OGN, NR2F1, CYTL1, AURKA, CIRBP, MECOM, DLGAP5, LAS1L

Down-regulated or lower (246):
AACS, ABCB1, ACP5, AGR2, AKR1B1, AKR1C1, AKR1C2, AKR1C3, ALDH2, ALG13, ASNS, ATF3, ATP2B1, ATP8A1, BAG2, BCL2L13, BEX4, BNIP3, BNIP3L, BTN3A3, C2CD2, CCL20, CCNB1IP1, CD2, CD4,
CD52, CD55, CD7, CD9, CDC25B, CDK19, CDKN1A, CEACAM6, CEBPG, CEMIP, CFB, CHPF2, CLCN3, COG5, COL9A2, COMP, COMT, CORO2B, CPB1, CST3, CTSB, CXCL1, CXCL2, CXCL3, CXCL5,
CXCL8, CYB5R1, DACH1, DDIT3, DESI2, DNAJB2, DNAJB9, DNAJC12, DUSP4, DVL3, ECM1, EFHD2, EIF1AY, EMX2, ENO2, ENPP1, EPHA4, EPHX1, ERBB4, EREG, FAM117A, FBN2, FEZ1, FMOD, FRY,
FTH1, FTL, G6PD, GABARAPL1, GATA3, GDF15, GEM, GFPT1, GLRX, GLS, GNPDA1, GOLT1B, GPNMB, GPR137B, GRN, GSTA4, GULP1, HDAC5, HDAC9, HEBP1, HLA-A, HLA-B, HMGCR, HMGCS1, HMOX1,
HSPA6, HTATIP2, IDH1, IDS, IFRD1, IFT20, IGFBP2, IGFBP5, IL32, INHBA, INSIG1, ISG20, KCNS3, KCTD13, KCTD5, KDELR3, KDM5D, KDM7A, KLHL21, LAMP2, LARP6, LBH, LCK, LCN2, LGALS2,
LGALS8, LGR5, LIF, LIN37, LPXN, LRP10, LY75, MAMLD1, MAP1LC3B, MAP7, ME1, MICAL2, MLF2, MLLT11, MLPH, MMP1, MMP12, MMP3, MMP7, MSMO1, MXI1, MYB, MYO6, NAMPT, NDP,
NDRG1, NECAP1, NEU1, NPC1, NPC2, NPY, NRCAM, NUPR1, P4HA1, PCP4, PCSK1, PDZK1IP1, PELO, PENK, PERP, PGGHG, PHGDH, PHLDA2, PHYH, PI3, PKP1, PLA2G15, PLAUR, PNKP, POLR1D,
PRKCZ, PRSS8, PSMB8, PSMB9, PTGS2, PTN, PTPRO, QPCT, RAB6A, RABAC1, RALA, RASGRP1, RDH11, RELB, REXO2, RGS10, RIT1, RNF167, RNMT, RPS4Y1, RPS6KA2, RUBCNL, S100A12, S100A8, SATB2,
SC5D, SCD, SCG5, SDCBP, SERPINE2, SERPINI1, SH3BGRL3, SHMT2, SLC25A14, SLC3A2, SLC44A4, SLC67A1, SLC6A8, SLC7A11, SMIM7, SQSTM1, SST, ST6GALNAC2, STC1, STK26, STK38L, SUCO, TBX2, TCIM, TGFBI,
TMEM158, TMEM41B, TMEM45A, TNC, TNFAIP3, TNFAIP6, TNFRSF10B, TNIP1, TPST2, TRAF5, TRIB2, TRIB3, TSPAN5, TVP23B, TXNRD1, UBE2L6, UXS1, VEGFA, WASL, WIF1, XYLT1

Gene list: Thalidomide
